Gene set: BRD-K54233340_-666_A375_6.0_h_10.0_um
Species: Homo sapiens
Database: Harmonizome dataset LINCS L1000 CMAP Signatures of Differentially Expressed Genes for Small Molecules
Set type: small molecule perturbation
Association: gene-small molecule associations by differential expression of gene following small molecule perturbation
Measurement: gene expression by L1000 assay

Increased expression (94):
DDIT3, CAP2, CXCL9, ARHGAP29, ADIRF, DUSP4, KLF10, CEBPG, PMAIP1, CD52, IL1RN, DLK1, TUFT1, STC2, SCUBE2, UFM1, MDK, SSPN, CCNG2, CA2, CDKN1A, GADD45A, IGF1, MAP1LC3B, NIBAN1,
MME, ELOVL4, ARPP19, SCGB2A2, SELENBP1, FBLN1, CHAC1, DDIT4, PLEKHF2, CD24, SLC26A3, PLPP3, 1060P11.3, EZR, GREM1, BTG2, PTGDS, CHST15, PSAT1, WARS1, DIDO1, FRZB, BEX4, TFF3, PDGFC,
RSRP1, ALB, FGFR2, RIOK3, CYP4B1, FHL1, TFF1, DNAJB9, RGS2, PCK1, MMP9, ATF3, CYRIA, YPEL5, TUBB2A, ITGAM, ID4, TMT1A, TMSB15A, CITED2, SCGB2A1, CXCL13, GAL, ASNS, AKR1C3,
CSGALNACT2, ANK2, SELENOP, LYZ, PHGDH, EPB41L3, HSPA13, CXCL14, BTG3, NUP58, IL17RB, TOB1, ENPP2, SPON1, DPT, MIR22HG, NR4A3, IFRD1, TXNL4B

Decreased expression (63):
ACP5, ANKRD10, AQP3, ARFIP2, ARPC1B, ATP1A1, BAZ1A, BRCA1, CBR3, CCN2, CD58, CD70, CDC25B, CEACAM6, CEP55, CSGALNACT1, CTSC, EGFR, EIF5A, EPHA3, ETV1, FAM216A, FXYD5, GALE, GOLGA8A,
HMGA2, HOXC10, IFITM1, IFITM3, IGSF3, JADE2, KCNN4, KIF14, KPNB1, KRT7, KYNU, LAMB1, LAPTM4B, LPXN, MAP3K5, MGP, MMP7, PMP22, PSIP1, PURA, RXYLT1, S100A11, S100A2, S100A7, SERPINE2,
SLC16A3, SLC25A13, SLPI, SMARCA2, SNX10, TARBP1, TM4SF1, TNC, TRAPPC12, TRIP6, UTP14A, VCAN, ZNF638
